Organism: Homo sapiens
Source: Enrichr library L1000 Kinase and GPCR Perturbations
Set type: genes differentially expressed after knockdown, knockout, mutation or overexpression of the named gene
Resource: https://clue.io/

Up-regulated or higher (300):
SEPTIN6 ZNF614 GPR27 CABIN1 KIAA0586 VWA7 ERCC2 DTNB F3 RPL35A PAICS PCSK6 CRELD2 CDKN2D AGA HLA-C ZNF44 DCTN6 PHKB FBXL5 RPRD1A GUK1 ZFAND3 HLF USP24
KCTD7 TGFB3 ITPR2 SERPINB10 DUSP14 CDS1 ST3GAL1 PYHIN1 SPTLC2 LYPLA1 SCN7A FOXC1 TBC1D22B PPIE SLC13A2 RAB31 IGSF1 STAMBP DOK5 EIF4H KIF1C OAZ3 PPP2R5C LLPH TK2
LRP10 LZTS1 ZC3H4 TRMT112 LUZP2 CSAD CCDC134 CNOT8 ADD1 SLC9A7 METTL8 C1orf56 ERO1A NSUN6 COLGALT2 TDP1 PLCE1 GLB1L RAD51 HTR1A ZNF675 TBX1 GAS8-AS1 KLF6 ANKRD7
ZBED4 RFC1 LINC00597 C2CD2 DNAJC16 CXCL5 CAPN1 ZMYND8 PTPRC PPP1R3D LDLRAP1 INPP4A ZNF227 H1-1 CBARP SEC24D PPEF1 NHERF2 YIPF1 PNPLA3 CBLB LRRC1 CCDC92 DCAF13 ZBTB6
HSD17B6 ZFR SIGMAR1 FBXW11 IFNGR1 KLF5 CALCB SLC27A5 H2AC13 TSPAN1 ABHD18 ATOX1 TTC3 ENPP4 EIF6 RAB6A EGR4 PTPN6 HOMER2 CFAP44 EIF4EBP1 CBX2 SLC25A44 LRIT1 HLCS
GPR15 GLRA2 NDUFV1 MLC1 FIP1L1 AGGF1 VPS4A CDKN1A DOCK6 SYNGR3 TOMM20 PCCA SYN2 BRSK2 RPL36 HTR7P1 SLC35A5 TMLHE FTL PACSIN3 HDGFL3 TNNT2 DBF4 ANOS1 TUBA1B
TGM2 TRGV5 ATG12 GK3 CCDC57 PHLPP1 SRSF3 RBM48 CIB1 PRELID3B BUB3 ERGIC2 LSM5 RPS26 RGS6 MRGBP WDR12 ANP32A HSPE1 MMP25 CROCCP3 YAF2 LYRM1 SCAND2P HPR
MAPKAPK2 OR7A17 ST3GAL5 BZW2 ST6GALNAC2 HS2ST1 FBXO22 LAP3 SNHG20 WDR76 ZNF551 RPL23AP53 PRKAG2 FAM53B ZCCHC14 LIMS2 DPY19L1P1 SLPI PMAIP1 PRKAB2 CLTC COPS5 RELB TAS2R14 ERF
MOCS3 PPP4R4 SMARCA4 FAM107A HNRNPA0 PKNOX1 SLC1A1 NPHP4 PEX16 ANP32A-IT1 PRKDC NPDC1 NOL12 STX2 RHOA CCT6B GSTZ1 SPATA6 DLG3 SYNPO ACADL TMEM267 TFE3 CRIPT CORO2B
UPK3B DDX21 LAG3 CTDP1 ANKFY1 TJP1 CXCL14 HECTD4 B3GAT3 PHF20L1 GRIK1 HOXC8 HCFC1 HNRNPH1 RPL7 USP49 PLEK2 ZNF484 UTP14C TPRA1 BIRC3 CCDC15 FLAD1 CD68 UBE2D1
BTRC HK2 TRIO GTF2F2 ZNF669 IKZF5 ADAM8 SUV39H2 DIDO1 METRN CAMKMT LOC100272228 CPLX2 GUCY1A2 BRD3 R3HCC1L TRPV1 CHST11 PRKCG AVEN MROH9 CAPRIN2 CMKLR2 MAP1LC3C LOC100130331
POU4F1 STAT5B GATA3 MAPRE3 SHMT1 N4BP3 RAB1B NABP1 DOHH VPS26A HMGXB4 KAZALD1 PRIM2 OSTM1 RIMS1 SLC6A2 PNN UNC13A ASPSCR1 ADAM22 AZIN1 TRIT1 ERC2 LIPG COA4

Down-regulated or lower (300):
DSCR4, KCNE2, APOM, PLOD1, ZNF556, OR1D2, CD2AP, FAM32A, LILRA3, EDA, SGF29, CUL3, GPR3, ADAM5, PTK7, PLPPR3, KIR2DL1, DNAI4, DNASE1L2, KCNC1, REEP2, MEP1B, SLC6A3, SEMG1, OR2C1,
CACNA1H, MYOZ1, LBR, MAST2, CPSF4, OGT, SPIDR, P4HA1, ZMAT4, FASTK, TAL1, SLC35F2, P4HA2, LPAR4, TWF2, ZNF287, GHRHR, CD300C, TAOK2, PAX1, AP3M2, VCX2, TRPA1, DSCC1, TMEM59L,
ARHGEF15, BICD2, PKD1P1, CCDC28B, RTEL1, PLA2G6, MAPK11, C19orf53, MTUS1, EGOT, KSR1, KIAA0509, CNGB3, ADTRP, GSTCD, ITGB5, SYNJ2BP, SOX18, GNAT1, ALX3, MAP2K7, SAP130, SLC28A2, HHLA1, LFNG,
KLK14, OR6A2, CPLANE2, ODAD2, DUSP21, BET1L, PRPSAP2, ANXA13, RBM3, CEP164, SLC10A1, COLEC10, CUL7, IAPP, PSMC1, RFX1, DES, RNF17, TM4SF5, PML, CLSTN3, NR5A1, RRAGD, FDX1, HADH,
XRCC3, PDXK, LRRC15, SLC38A3, COL4A1, ZCCHC10, TANK, ANXA5, GIGYF2, ATP5PO, ABTB2, SEC61B, TREH, CRHR1, IGHG1, BTN2A3P, NACA4P, TEX28, ACIN1, CSTF2, CRX, MIA2, CXCL11, PSG9, ATRAID,
CPA3, BICD1, VEGFC, WDR62, UTP18, FLJ11710, MOGAT2, AGFG2, ST14, TMEM50A, LOC389906, IQSEC2, PSG11, GPR31, TTC22, RASA3, DDX51, LY9, FBXO21, DAGLA, TFAP4, RASSF9, SPIN2A, SOX2, DDX1,
PACS1, OR10H2, TRPC4AP, EPS8L3, CAPN10, KCNC4, DPEP2, PRR34, LOC440792, GDI1, ZNF711, TMEM184C, PNLIPRP2, GRK3, TAF1A, VAMP5, GREM2, PSMC5, TFEC, ACKR2, OR2F1, DEDD, SLC25A1, SEC24C, H2BC15,
PLOD3, WDR45B, HCG9, PGRMC2, NYNRIN, CCNT2, BTBD2, NIT1, SIRT4, HADHA, OMP, NOX3, VSX1, SLC25A36, LIN28A, H2BC21, SARDH, MTOR, CYB561, LOC100131825, MRNIP, PCDHGA9, SRGAP2, MRM1, FETUB,
LYPLA2P1, PHTF2, CRHR2, NFKBIL1, PAOX, EIF1, JMJD6, NAT1, MUC6, AGO1, MOCS1, CLN6, FAM8A1, TLL2, CD4, PCDHB1, FKBP8, HPS1, TPT1, SETBP1, KLRC3, ZNF428, DDX43, NHLH2, COL7A1,
PKDREJ, GPX7, SBNO2, SLC26A10P, PRKD1, COPS7B, GSTT2, HOXB8, DPY19L4, IFNA1, MYO1A, SLC5A7, SYDE1, MEAK7, ACSM1, HFE, ABCC1, CCDC33, DRC11, GABARAPL3, ZNF408, AFF4, ERCC3, SMO, FEZF2,
POU4F3, GIPR, HTR1D, TMEM94, CRYBB1, ZFTRAF1, C1QA, PDE6A, IGH, CLCN7, NLRP2, S1PR1, TMEM127, IFNAR1, ELK1, TEX13B, MYO3A, APPBP2, MTSS2, RPL27, UPK3A, HCG4, KIR2DL3, PAPOLA, PITX3,
ARMCX4, RAPGEF1, PCDHA5, MPC2, HEPH, RBPJL, IGLV1-40, NCR2, SLIT3, HOOK2, CLSTN1, BST1, FBXL18, PCDHA2, RRBP1, LIMK1, FSTL4, GAB1, ZNF16, SLC26A1, SIGLEC9, EPB41L3, RSPH6A, BCAM, ZNF3

Gene set: MCHR2 knockdown 96h HT29
